Gene list: CRCGN010_HEPG2_24H:D06
Species: Homo sapiens
Database: Harmonizome dataset Carcinogenome Chemical Perturbation Carcinogenicity Signatures
Description: hexylresorcinol 1.26 um perturbation at 24 h in HEPG2 (Carcinogenome)
Set type: small molecule perturbation
Association: gene-small molecule perturbation associations by differential expression of gene following small molecule perturbation
Measurement: gene expression by L1000 assay

Increased expression (50):
- CYCS (cytochrome c, somatic)
- ATP11B (ATPase phospholipid transporting 11B (putative))
- PMM2 (phosphomannomutase 2)
- ZFP36 (ZFP36 zinc finger CCCH-type)
- NOTCH1 (notch receptor 1)
- P4HTM (prolyl 4-hydroxylase, transmembrane)
- NMU (neuromedin U)
- STK10 (serine/threonine kinase 10)
- CDPF1 (cysteine rich DPF motif domain containing 1)
- MAMLD1 (mastermind like domain containing 1)
- CHMP6 (charged multivesicular body protein 6)
- PPARG (peroxisome proliferator activated receptor gamma)
- MAP7 (microtubule associated protein 7)
- BACE2 (beta-secretase 2)
- CXCL2 (C-X-C motif chemokine ligand 2)
- AMDHD2 (amidohydrolase domain containing 2)
- RELB (RELB proto-oncogene, NF-kB subunit)
- MLLT11 (MLLT11 transcription factor 7 cofactor)
- TENT4A (terminal nucleotidyltransferase 4A)
- MYLK (myosin light chain kinase)
- SFTPB (surfactant protein B)
- MCM3 (minichromosome maintenance complex component 3)
- GPER1 (G protein-coupled estrogen receptor 1)
- TESK1 (testis associated actin remodelling kinase 1)
- PFKL (phosphofructokinase, liver type)
- RGS9BP (regulator of G protein signaling 9 binding protein)
- SLC37A1 (solute carrier family 37 member 1)
- CHN1 (chimerin 1)
- SHC1 (SHC adaptor protein 1)
- LOC122526780 (uncharacterized LOC122526780)
- ZNF589 (zinc finger protein 589)
- APP (amyloid beta precursor protein)
- SSBP2 (single stranded DNA binding protein 2)
- NUDT9 (nudix hydrolase 9)
- DYRK3 (dual specificity tyrosine phosphorylation regulated kinase 3)
- MKNK1 (MAPK interacting serine/threonine kinase 1)
- PRR15L (proline rich 15 like)
- BRD9 (bromodomain containing 9)
- TXNDC5 (thioredoxin domain containing 5)
- EDN1 (endothelin 1)
- TDO2 (tryptophan 2,3-dioxygenase)
- TAF2 (TATA-box binding protein associated factor 2)
- SATB1 (SATB homeobox 1)
- GATA2 (GATA binding protein 2)
- IKZF1 (IKAROS family zinc finger 1)
- ADGRB2 (adhesion G protein-coupled receptor B2)
- TENM3 (teneurin transmembrane protein 3)
- YEATS2 (YEATS domain containing 2)
- EED (embryonic ectoderm development)
- PWP2 (PWP2 small subunit processome component)

Decreased expression (46):
IARS2, ZNF586, CCNB2, FBXL12, GTPBP8, PLK1, LDHD, SCAND1, PPP2R3C, OXA1L, TRIB3, ST6GALNAC2, ZDHHC6, IDH1, DERA, RNF167, TARBP1, GNAS, KDM3A, FIS1, LYPLA1, HEATR1, SLC7A5, CHIC2, PDZD2,
ZW10, ZMIZ1, CRELD2, TLR4, YME1L1, PLEKHJ1, SCCPDH, CTNND1, LGMN, DARS2, NUDT18, INTS9, PPOX, UNC13D, RNF24, ITGB1BP1, TGFB1I1, TCTN1, DDX3Y, CDK5, CEBPB
